Gene list: Fulvestrant_SW 1271
Species: Homo sapiens
Database: Harmonizome dataset Tahoe Therapeutics Tahoe 100M Perturbation Atlas
Description: Fulvestrant perturbation in SW 1271 cell line (Tahoe Therapeutics)
Set type: drug perturbation
Association: gene-drug perturbation associations by differential expression of gene following drug perturbation
Measurement: gene expression by RNA-seq

Increased expression (100):
- IGFBP3 (insulin like growth factor binding protein 3)
- RPL4 (ribosomal protein L4)
- PHLDB2 (pleckstrin homology like domain family B member 2)
- EGR1 (early growth response 1)
- SDC4 (syndecan 4)
- FNDC3B (fibronectin type III domain containing 3B)
- UBC (ubiquitin C)
- FTH1 (ferritin heavy chain 1)
- ZC3HAV1 (zinc finger CCCH-type containing, antiviral 1)
- HILPDA (hypoxia inducible lipid droplet associated)
- DNER (delta/notch like EGF repeat containing)
- DERA (deoxyribose-phosphate aldolase)
- DSCAM (DS cell adhesion molecule)
- JMJD1C (jumonji domain containing 1C)
- TMEM263 (transmembrane protein 263)
- NEDD4 (NEDD4 E3 ubiquitin protein ligase)
- ATP2B1 (ATPase plasma membrane Ca2+ transporting 1)
- BHLHE40 (basic helix-loop-helix family member e40)
- SEC24A (SEC24 homolog A, COPII component)
- GAPDH (glyceraldehyde-3-phosphate dehydrogenase)
- NAMPT (nicotinamide phosphoribosyltransferase)
- POLR2A (RNA polymerase II subunit A)
- PDE8A (phosphodiesterase 8A)
- CAPRIN2 (caprin family member 2)
- HP1BP3 (heterochromatin protein 1 binding protein 3)
- ERC2 (ELKS/RAB6-interacting/CAST family member 2)
- HOOK2 (hook microtubule tethering protein 2)
- OXSR1 (oxidative stress responsive kinase 1)
- INSIG1 (insulin induced gene 1)
- FLNB (filamin B)
- LPP (LIM domain containing preferred translocation partner in lipoma)
- BASP1 (brain abundant membrane attached signal protein 1)
- RAB5A (RAB5A, member RAS oncogene family)
- COPA (coat protein complex I subunit alpha)
- IER3 (immediate early response 3)
- SEMA3C (semaphorin 3C)
- SEC31A (SEC31 homolog A, COPII component)
- FMNL2 (formin like 2)
- ACTG1 (actin gamma 1)
- BCLAF1 (BCL2 associated transcription factor 1)
- ABL1 (ABL proto-oncogene 1, non-receptor tyrosine kinase)
- BSG (basigin (Ok blood group))
- SH3KBP1 (SH3 domain containing kinase binding protein 1)
- CUL5 (cullin 5)
- BDP1 (BDP1 general transcription factor IIIB subunit)
- TCF12 (transcription factor 12)
- DGKD (diacylglycerol kinase delta)
- VIM (vimentin)
- PHLDA1 (pleckstrin homology like domain family A member 1)
- SOD2 (superoxide dismutase 2)
- THSD4 (thrombospondin type 1 domain containing 4)
- CANX (calnexin)
- AFDN (afadin, adherens junction formation factor)
- ERO1A (endoplasmic reticulum oxidoreductase 1 alpha)
- IFRD1 (interferon related developmental regulator 1)
- KDM6A (lysine demethylase 6A)
- RAPGEF6 (Rap guanine nucleotide exchange factor 6)
- G3BP2 (G3BP stress granule assembly factor 2)
- PRKDC (protein kinase, DNA-activated, catalytic subunit)
- SBF2 (SET binding factor 2)
- MSANTD3 (Myb/SANT DNA binding domain containing 3)
- MARCKS (myristoylated alanine rich protein kinase C substrate)
- ARIH1 (ariadne RBR E3 ubiquitin protein ligase 1)
- ABL2 (ABL proto-oncogene 2, non-receptor tyrosine kinase)
- STEAP3 (STEAP3 metalloreductase)
- CTNNA1 (catenin alpha 1)
- ATP13A3 (ATPase 13A3)
- EIF2S2 (eukaryotic translation initiation factor 2 subunit beta)
- TRIO (trio Rho guanine nucleotide exchange factor)
- RAB14 (RAB14, member RAS oncogene family)
- NPTN (neuroplastin)
- TPST1 (tyrosylprotein sulfotransferase 1)
- GPR107 (G protein-coupled receptor 107)
- KDM2A (lysine demethylase 2A)
- APPBP2 (amyloid beta precursor protein binding protein 2)
- SYNCRIP (synaptotagmin binding cytoplasmic RNA interacting protein)
- KIAA1958 (KIAA1958)
- ARHGAP21 (Rho GTPase activating protein 21)
- RPS6KC1 (ribosomal protein S6 kinase C1)
- TNPO3 (transportin 3)
- NPM1 (nucleophosmin 1)
- SEPTIN2 (septin 2)
- COG5 (component of oligomeric golgi complex 5)
- CXCL8 (C-X-C motif chemokine ligand 8)
- FAM193A (family with sequence similarity 193 member A)
- RAD21 (RAD21 cohesin complex component)
- PACS1 (phosphofurin acidic cluster sorting protein 1)
- ZSWIM6 (zinc finger SWIM-type containing 6)
- RAB7A (RAB7A, member RAS oncogene family)
- UBE2E1 (ubiquitin conjugating enzyme E2 E1)
- TP53BP1 (tumor protein p53 binding protein 1)
- IL1RAP (interleukin 1 receptor accessory protein)
- IPO11 (importin 11)
- WDFY2 (WD repeat and FYVE domain containing 2)
- RLIM (ring finger protein, LIM domain interacting)
- RORA (RAR related orphan receptor A)
- ANO10 (anoctamin 10)
- OPTN (optineurin)
- COPG1 (coat protein complex I subunit gamma 1)
- ANXA2 (annexin A2)

Decreased expression (100):
HSP90AA1, MACF1, UACA, HNRNPA2B1, CPNE1, ATM, HNRNPU, SMYD3, GOLGA4, PHF20, PDE4D, RB1CC1, DST, DDX5, CENPF, LUC7L3, RBM39, KIF5B, BCAS3, HSPA8, MRE11, RPL38, TPX2, AGAP1, CENPP,
ANLN, NUCKS1, ANKRD12, YAP1, RPL26, RPLP1, CEP170, HNRNPH1, CKAP5, TJP2, GBE1, LMNA, SCAF8, MT2A, TPT1, DCBLD2, NIPBL, FBXL7, RPS3, HMGA2, TMEM123, NUP58, UBQLN1, METTL15, CALM2,
SCAPER, KIF4A, TOP2A, AK1, ITCH, LOC112694756, CHD1, TXNRD1, ATP9B, BABAM2, CRIM1, CBFA2T2, TM9SF2, MYO10, MYH9, FBXL17, RPL36, FER, ETV1, NCKAP1, PRG2, SNX14, PHIP, RPLP2, UBE2H,
OSBPL6, APOLD1, SEPTIN9, SSH2, CTTN, RPS17, SMAD3, RPS20, NT5E, CNKSR3, SETX, NFAT5, ASPM, SMURF2, SPTBN1, RABGAP1L, KIF2A, NDFIP1, RAD51B, RPS12, BOD1L1, TUBB4B, EFL1, BCAR3, SPATS2
